Organism: Mus musculus
Source: Enrichr library RummaGEO DrugPerturbations 2025
Set type: genes differentially expressed after treatment with a drug or compound
Resource: https://rummageo.com/

Up-regulated or higher (1196):
Spcs2, Ccdc86, Fbln5, Sde2, Yrdc, Pcnx3, Eif6, Garem1, Mtnap1, Pdss1, Tmem147, Stom, Herpud1, Atp5f1d, Qtrt1, Il15ra, Wdr46, Miga1, Phf5a, Mrps30, C5ar1, Ipo4, Ifrd2, Mtf1, Nufip1,
Colgalt2, Alox5ap, Mpv17l2, Atp5f1a, Hfe, Ndufs2, Sdhb, Trmt44, H2aj, Atg16l2, Sf3b4, Cpn1, Crlf2, Clic4, Med13l, Imp4, Arid5a, Fam53a, Foxa1, Samm50, Slc75a1, Mrpl57, Mydgf, Cdc37, Tmem109,
Pnpla2, Abce1, Alas1, Ctf1, Cstf1, Eif2s1, Rps5, Rps4x, Ppp1r15b, Sh3bp2, Puf60, Fbrsl1, Sema3f, Comt, Zgpat, Igfbp3, Abcb8, Fam171a2, Cct2, Rpl9, Gemin5, Slc35a4, Vsig10l, Ddb1, Ablim3,
Gnl3, Slc30a7, Kdelr2, Pfkfb2, Cd33, Atp6v0c, Caps2, Map3k14, Mrps18b, Tubb6, G6pdx, Tmem59, Rnd3, Dohh, Rnf44, Gpihbp1, Slc7a2, Pim3, Rexo2, Tesk2, G3bp1, Furin, Btf3, Polr2e, Ldhd,
Kcng1, Rack1, Rpl15, Cherp, Zfp593, Dlst, Nol9, Mad1l1, fh, Zfp768, Flt4, Tmem33, Cerk, Erlin1, Eif4e, Flcn, Ctdp1, Nop2, Acaa2, Enah, Eef2, Slc11a2, Dmxl2, Ltbp3, Pole4,
HLA-DQA1, Atp5po, Usp36, Ddx21, Ikzf5, Tomm5, Sf3b3, Snrpb, Itprip, Josd1, Pgam1, Oprl1, Trim11, Wdr43, Por, Timp3, Cdc25c, Acer2, Prelp, Surf4, Abcd4, Rangap1, Angptl4, H6pd, Pofut2,
Rbm15b, Lmod2, Fitm2, Mark4, Rps10, Sod3, Adamts14, Ppp2r5b, Rps14, Klhdc10, Rimbp2, Rps8, Mettl13, Map1lc3b, Maff, Il6st, Eif4g1, Ppip5k2, Zswim8, Adarb1, Lsm4, Wars1, Baz1b, Apoa5, Pank4,
Ttk, Surf6, Slc25a47, Lmtk2, Ddx49, Igfbp6, Rasgef1b, Sptlc2, Shb, Rasd1, Mmp8, Uqcrq, Eif4h, Rpl18a, Tmem19, Kansl2, Myadm, Adgrg1, Ambp, Rpl3, Cyp26a1, Ttyh2, Nup155, Rab10, Rlim,
Gcnt4, Dnaaf5, Tpo, Zmiz1, Mrps2, Pcsk7, Mybbp1a, Cluh, Cdk18, Ctsz, Mrps7, Dlat, Rhbdd2, Eif2b1, Simc1, E2f4, Sgk1, Tbrg4, Dusp16, Rce1, Pogk, Galnt15, Nkrf, Map7d1, Bysl,
Rps29, Letm1, Psmd8, Nos3, Fbxo31, Hccs, Kti12, Timm9, Pabpc4, Sf3a2, Taf1d, Atp6v0a4, Nolc1, Ankrd52, Rnf4, Epb41, Unc79, Ppp1r15a, Apoc3, Dync1h1, Ighmbp2, Lamp1, 2510039O18Rik, Lrg1, Tmem115,
Emc6, Cox5b, Lrfn4, Med1, Socs1, Ccdc137, Atp5mg, Cyc1, Socs7, Eif4a1, Cops6, Nop16, Ddost, Yars2, Il13ra1, Angptl6, Gpaa1, Phrf1, Prpf19, Pwp2, Mrpl30, Rrn3, Ubap2, Ruvbl2, Ube2j2,
Prpf31, Gps1, Nisch, Raly, Ankib1, Tob2, Hmgcll1, Ccr2, Abcf1, Bet1l, Gbf1, Pik3c2g, Kif5b, Cidec, Asl, Rpp38, Srcap, Spred2, Fam53c, Gc, Yif1b, Cdh5, Cdhr5, Tcn2, Aldoa,
Smad1, Jun, Scand1, Rps28, Tmem259, Itgb3, Abhd15, Rpl18, Mdn1, Rrp9, Strap, Ddx39b, Top6bl, Rpsa, Stim1, Lrrc8c, Slc40a1, Fam107a, Psme3, Sbno2, Crtap, Adpgk, Srm, Sdsl, Trpt1,
Hcrtr2, Tmem171, Tomm22, Cnn1, Atf6b, Tsr1, Fat1, Cdip1, Xpnpep1, Rlf, Cox6a1, Rpl8, Ticam1, Eif3l, Rps17, Igfbp7, Bop1, Mgst1, Paxip1, Timm13, Ndufb10, Noc4l, Fbf1, Zcchc14, Ssr2,
Trappc11, Emilin2, Mfsd2a, Marchf6, Esam, Aass, Ttll8, Zscan25, Rpl7, Zhx2, Tinagl1, Cmtr1, Nrg4, Dis3, Adcy8, Rnps1, Cdkn1a, Tomm20, Myo1c, Thrsp, Rpl39, Tsku, Trdmt1, Prrc2a, Mrps24,
Pnpla3, Ttc7, Wdr55, Atp5me, Derl1, Polr3d, Uqcr10, Hao1, Tmed9, Emc8, Thap7, Eef1b2, Asb6, Cic, Eprs1, Mctp2, Mrto4, Nup50, Slc25a39, Opalin, Hddc3, Eif3f, Nip7, Atp5mk, Eif3d,
Gpr146, Qrsl1, Rps20, Ints7, Msantd7, Sowahc, Iscu, Dpp6, Wbp1l, Dxo, Clptm1, Cpsf4, Ndufa10, Acap3, Ace, Rpl37a, Sar1b, Cdca4, Cyp27a1, Rnf149, Lrp10, Scrib, Gfer, Gpc4, Gpx3,
Mocs3, Mrpl53, Rpl12, Rpl36, Pcolce, Apbb3, Itga2, Cygb, Samd4b, Ndufs3, Hnf1a, Zc3h18, Pex14, Aoc2, Rps24, D5Ertd579e, Gas2l1, Slc10a3, Tmx2, Eif4e2, Adam9, Nob1, Rcan1, Pdcd11, Commd6,
Prxl2a, Wiz, ZNF236, Mrap, Pear1, Myc, Anpep, Cpne3, Ints5, Adrm1, Smg5, Crybg3, Sfmbt1, B3gnt2, Zfp217, Lpgat1, Eppk1, Zzef1, Tmem204, Upf1, Adamtsl2, Mfge8, Thbd, Plpp1, Rrp1b,
Ulk1, Eps8l3, Slc35f6, Csrnp1, Rps23, Rpl30, Rgs4, Hmox2, Pus1, Gprc5a, Prmt6, Rbm48, 2900026A02Rik, Eif3g, Med29, Slc25a5, Dclre1c, Pkd1, Atg2a, Amigo3, Arhgap1, Prpf8, Mrpl21, Oplah, Sema6b,
Adamts18, Fth1, Ogdh, Prdx5, Irf2bp1, Hnrnpl, Actn4, Aen, Timm29, Susd6, Fam3d, Hnrnpab, Adprs, Ahsa1, Rcn3, Dtx4, Map2k7, Tmem132a, Cd74, Arrb1, Tspan14, Rae1, Chmp4b, Slc61a1, Tat,
Tbl2, Cfl1, Polr1a, Rpl11, Pex11a, Elovl3, Elovl6, Adcyap1, Plxna1, Ebna1bp2, Laptm5, Fkbp5, H3-3B, Zdhhc5, Apoa4, Brpf1, Tenm1, Cd14, Prag1, Cox5a, Ipo7, Gar1, Dop1b, Wipi2, Gadd45a,
Vtn, Clpb, Mtch2, Klf2, Mboat7, Dgat1, Whr1, Notch4, Rplp0, Dnajc3, Ruvbl1, Atg2b, Muc15, Mrpl10, Eci1, Tnfrsf1b, Serpina12, Fzd1, Hint1, Slc30a9, Tysnd1, Slc10a6, Metap1, Eif3h, Lgals3bp,
Midn, Serinc3, Ddx54, Farp1, Bhlhe40, Slc35g1, Galnt2, Dnah17, Zc3h12a, Got2, Kank3, Xk, Atp5mc2, Mylk, Ndufs7, Ptpn1, Sf3a1, Rpl13, Extl3, Lurap1l, Xpo5, C2cd2l, Anks1, Ranbp1, Nploc4,
B3gat3, Cemip2, Rplp1, Krtcap2, Cox7c, Nptx1, Cnot12, Insc, Kcnj8, Psmb3, Alg12, Proser1, Lgi3, Mrpl38, Pptc7, Mllt6, Jagn1, Farsa, Srf, Zfp445, Ddx27, Efhd2, Gpatch4, Ddx56, Hpse2,
Pcbp1, Rela, Rps3, Utp25, Nr6a1, Aste1, Coa5, Pomt2, Pprc1, Plod1, Rrs1, Plin4, Ndufa11, St3gal1, Spry1, Cct7, CYP21A2, Atl2, Ptges2, Ctxn1, Dusp8, Lsr, Rpl21, Cd151, Glrx,
Map3k11, Exosc2, Plvap, Ndufb9, Abhd13, Arid5b, Grtp1, Tie1, Mllt1, Timm8a1, Pdxdc1, Nucks1, Cog1, Grb2, Rps15a, Tmed4, Tead3, Grwd1, Tmem271rt, Pla2g12a, Nacc1, Scyl1, Rmp64, Gdpd2, Plppr3,
Itpa, Arhgdia, Slc38a12, Hsph1, Seh1l, Lrp5, Epn1, Eng, Lrrc59, Mapkapk2, Exosc1, Rnf114, Mrps34, Pelp1, Ptgr3, Serpinh1, Plec, Slc3a2, Mpi, Gpc1, Rps25, Foxk1, Ubald1, Wdr5, Etnk1,
Jund, Plbd2, Slc25a51, Elac2, Atp13a1, Apex1, Tgm2, Rnf31, Dkk3, Med13, Acox3, Atp5mc3, Ddx51, Pi4ka, Supt6, Fxyd5, Cox6c, Arhgef18, Trib1, Slc39a9, Eif5a, Dnaja3, Alkbh1, Cenpb, Api5,
Tmem120a, Ywhag, Ypel2, Polr2l, Clu, Nle1, Rps26, Sympk, Tufm, Ndufa8, Pigt, Nagpa, Cebpb, Calr, Maml1, Lyar, Zkscan7, Dnmbp, Chchd2, Ankrd11, Gadd45b, Tmem87b, Urb2, Syt13, Lgalsl,
Cdh8, Cyp26c1, Rps3a1, Sod1, Atp5f1e, Tmem51, Morc3, Smyd5, Rrp12, Unk, Ubr4, Fosl2, Cdc34, Uqcrfs1, Ltbr, Cox4i1, Pgs1, Alg8, Rpl27, Tbl3, Odc1, Hgh1, Kazn, Ppan, Anapc16,
Rarres1, Adam8, Carm1, Pgk1, Ncor2, Gja1, Sp8, Xirp1, Mrpl3, Phb2, Snrnp200, Trmt61a, Bag3, Rpl7a, Cad, Nup188, Rpl28, Apoa1, Creb3l1, Rnf10, Map3k6, C1qc, Dnajc11, Upp2, Atad1,
Ablim1, Pdha1, Crip2, Micall1, Tm9sf1, Tmem82, Nol6, Slc35c1, Ndufb7, Dop1a, Eif2b5, Zyg11a, C1qbp, Ddx24, Anapc10, Lrrc47, Ndufa2, Rpl35, Rpl14, Timp2, Cyb5a, C1qtnf12, Ripk1, Ap2a1, Polg,
Ppif, Cct3, Shroom1, Opa1, Zfp750, Mul1, Ccn2, Plekhm2, Dot1l, Wasf2, Tada1, Aebp2, Adgrl3, Xrn2, Inhbb, Znhit1, Uqcrc2, Plk3, Tmem125, Zdhhc7, Ncbp2as2, Naa40, Rpl4, Crtc1, Txn2,
Slc38a2, Atic, Vmp1, Mlxip, Slc35e3, Piezo1, Mbd1, Eif3k, Nsun2, Dhx37, Lrp1, Adamts15, Tst, Gja4, Atp5f1c, Ndufv1, Spen, Spart, Mocos, Nop56, Ahdc1, Actr1a, Tmem11, Rps27a, Lama5,
Polr1b, Cltb, Tnfrsf21, Ears2, Ftsj3, Trim27, Wbp11, Tor1b, Banf1, Rrp8, Rpl23, Ap1b1, Nol10, Gnl2, Rpl31, Map3k5, Irf2bpl, Urb1, Rpl23a, Man2a1, Cpn2, Aqp1, Rnf185, Lpin1, Atp5f1b,
Acox1, Gtf2h3, Napa, Taf10, pc, Bcl2l1, Crcp, Rps9, Pkdcc, Ntmt1, Exosc8, Prmt7, Abcc4, Ptpn11, Ints1, Mta1, Drg1, Glrx5, Ecm1, Efcab12, Dph2, Etv3, Tm2d2, Timm50, Srrm1,
Gltpd2, Fem1a, Synpo2l, Lsm6, Ntn1, Iba57, Cox6b1, Tnk2, Rps15, Rabggtb, Tpgs1, Tmed2, Slc35e1, Snip1, Slc30a5, Heatr1, Psmd4, Rpl27a, Dad1, Eef1a1, Klhl21, Mesd, Zfp319, Hilpda, Zbtb21,
Slc45a3, P2ry2, Ptcd3, Pgls, Sdc4, Ccdc60, Slc37a4, Fam222b, Emc10, Nop53, Iars1, Eci2, Ccnt1, Hnrnpa0, Slc60a1, Scaf1, Prps1l1, Ikzf4, Pigq, Ube2f, Tshb, Naa25, Ampd1, Kcnb1, Slc25a29,
Gorasp1, Nol8, Kansl1, Jmjd4, Alg3, Lsg1, Nt5dc2, Rer1, M6pr, Pebp1, Mbd3, Rplp2, Cdh15, Psmd3, Vcpip1, Mrpl12, Rpl19, Atp6v0a2, Rpl38, Rpl13a, Rapgef4, Urm1, Noc2l, Ctsd, Irs2,
Zfp628, Stam, Fetub, Rbck1, Mcrip2, Npm3, Tns2, Sdc1, Snapc4, Isg20l2, Ackr5, Syt14, Polr2m, Emc3, Fam168b, Eif3i, Ndufb5, Robo4, Vars1, Hdhd2, Pabpc1, Cct5, Mal2, Wdr77, Insig2,
Caskin2, Utp4, U2af1, Lmnb2, Mdh2, Gpr107, Ciao2b, Cd40, Arf6, Cycs, Ncln, Pfkfb3, Eif1ad, Pxmp4, Snu13, Psma1, Mical2, Pes1, Usp10, Srgn, Gfra1, Atf5, Lrpprc, ZNF646, Ddx39a,
Gaa, Rnase12, Plagl2, Atp1a1, Rpl22, Ttll11, Tada2b, Uqcr11, Cebpd, Dnajb12, Emc7, Erh, Kmt2b, Ppp6r1, Sbf1, Rsl24d1, Ints15, Supv3l1, Map2k2, Aco2, Atg4d, Lypla2, Dda1, Sulf2, Dnttip2,
Clptm1l, Ndufb8, Sun2, Znrf1, Shld2, Vkorc1l1, Dennd2b, Tecpr2, Zfp142, Gapdh, Prkcsh, Gfus, Uqcrh, Pex10, Cox8a, Gtpbp6, Ucp2, Hspb1, Nubp2, Eef1d, Hspa14, Sqstm1, Cox18, Trappc10, St3gal5,
Nhsl1, Oit3, Klf13, Unc50, Aff4, Inf2, Ppa1, Rpl10a, Prelid3b, Txnrd1, Rcl1, Tomm40, Nhp2, Rrp15, Slc8b1, Ctps1, Il6ra, Pusl1, Rps21, Rpl6, Rc3h1, Tspan7, Sap30bp, Mogs, Ago2,
Rps13, Ubox5, Clec4g, Vps37b, Ilf2, Trio, Rpl32, Ctsl, Bpnt1, Bex2, Il4ra, Ipo13, C1qtnf1, Cox11, Pla2g6, Clpp, Nr2f6, Xab2, Rbbp8, Polrmt, Apba3, Rpl36a, Rpl36al, Mttp, Slc20a2, Csnk1g2,
Rabl6, Cfp, Rps19, Elk1, Ube2g2, Uba5, Ranbp3, Slc25a37, Timm10, Insr, Tpst2, Skil, Rpl41, Mocs1, Slc16a9, Rps11, Gsk3b, Nlrp12, Tut1, Aldh2, Raver1, Gjb2, Slc43a3, Zmpste24, Cct6a,
Cops7a, Tbx2, Nop10, Epas1, Grina, Trmt112, C1qa, POM121C, Nherf1, Stard10, Prpf4, Ndufaf4, Shank3, Uqcrc1, Gnai2, Il18rap, Ybx3, Rassf1, Spata2, Hmgn5

Down-regulated or lower (559):
Tbx3 Cfap251 Mmab Gclc Proca1 Gins3 Fkbp3 Mcc Padi4 Rbm25 Abhd18 Dync2i1 Mblac2 Cenpl Mmd Rpap2 Brca2 Eef1akmt2 Cox14 F13b Ca7 Trpm7 Stx19 Anapc4 Akap1
Zfp354b Ppargc1a Map3k13 Tma7 Ccdc63 Epha5 Bora Terf1 Prdm10 Or2d2 Igf2bp3 Suz12 Ssbp1 Mfn1 Lyrm4 Nudcd1 Lipg Disc1 Dgcr8 Map3k21 Grk4 Gga2 Plcg1 Pon1 Cyp51
Fgd4 Eya4 Zmat1 Trim23 Strbp Oaz3 Gpr26 Kcnn2 Myf5 Inpp5f Tulp1 Lss Lamp3 Pde3b Ccdc18 Taf13 Syt11 Cbx2 Rida Cda Orc5 Smim40 Dgka Tbata Hspa4l
Cndp1 Nova1 Tm4sf4 Ccdc191 Aqp7 Prdx4 Kank1 Kat2b Lrif1 Lypd1 Cep290 Mterf2 Churc1 Mcmdc2 Ubash3a Pus10 Tnfrsf14 Tmub1 Stxbp3 Mab21l2 L3mbtl3 Htatsf1 Dlg1 Dek Grpel2
Vps50 Alpk2 Hdac1 Klf17 Zbtb8os Kif18a Cd2ap Lingo1 Gck Cept1 Zfp14 Cd1d1 Pax9 Tnrc6a Armc10 Ghrl Tars3 Irf6 Depdc7 Syap1 Jakmip2 Tbc1d32 Mospd2 Fndc4 Kbtbd3
Dlc1 Mad2l1 Polg2 Plgrkt Snx14 Rcor3 Zfyve1 Hoga1 Ano1 Tnnc1 Rnf181 Ncapg2 Fahd1 L1td1 Alg11 Ccdc138 Clasp1 Fgf6 Rfx5 Zkscan4 Adh4 Dnaaf8 Ssbp2 Anxa4 Cables1
Dhrs1 Pcmtd1 Tnfaip8l3 Ctsh Rhod Acot12 Nxpe2 Pbx1 Nr2f2 Rnf170 Prlr Mtfmt Olig3 Rab23 Hnrnpr Odf2l Il5ra Cyp4x1 Bcat2 Pls1 Gle1 Purg ADH1C Alcam Fdft1
Cutc Fign Pip4p2 Spata22 Nt5e Ttc34 Pigr Atad5 Sh3bp5 Ms4a2 Mreg Marveld2 Chd2 Mtif2 Pi4k2b Ppm1b Nr1i3 Zfhx4 Fgfr4 Tstd1 Atp11c F2rl2 ZNF582 Madd Arl3
Tent4b Tenm3 Tex9 Zfp367 Gkap1 Myom2 Zbtb18 Dennd5b Rnf128 Samtor Dcun1d1 Lrrc61 Cwf19l2 CIST1 Rfx4 Yes1 Acbd5 Apba1 Arb2a Slc39a2 Fndc5 Ptbp2 Zfp488 Shcbp1 Sorbs1
Cmc4 SLCO1B3 Mvk Pts Prss35 Klkb1 Ap1s3 Crot Rnf141 Hibch Nsmf ZNF782 Hells Myoz3 Omg Plpp5 Coq10a Rrm1 Rep15 Gnpda1 Vrk1 Arhgef19 Mfsd1 Fgf9 Slc19a2
Rab36 Gemin8 Psen2 Hsf2 Pak2 Uevld Gng4 Phf7 Mpdz Fam89a Nkapl Rab9 Sat2 Gamt Kctd18 Cald1 Dpysl2 Arrdc3 Ttc8 Pclaf Sord Rad9b Cchcr1 Ube2e2 Bbs7
Pex7 Fdps Ralgps2 Ces5a Prss48 Rassf6 Stx2 Mpp7 Cnot7 Ttll13 Ell3 Ptpdc1 Shoc1 Odad4 Ncmap Sc5d Or51s1 Zbtb45 Tpm1 Micu2 Ca8 Dspp Nnt Rasgrp3 Il18
Gramd1c Tmem217b Kansl1l Acss3 Ank2 Il23a Pcsk9 Ccs Gpr37 Rtn4 Dock4 Upf2 Ankub1 Zfp697 Pcmtd2 Zeb2 Ripply1 Prkd3 Depp1 Mmd2 Tspan1 Acsl4 Fkbp14 Izumo4 Tmem218
Dennd2d Slc46a3 Hmgcs1 Asb13 Ccdc82 Afm Snx32 Acad9 Haus8 Calb1 Pmvk Nuf2 Memo1 Dlg4 Trim26 Ccne2 Fam227a Qng1 Hdx Ppp1r3c Traf5 Rabgap1 Rcbtb1 Arhgap6 Uchl5
Cth ZNF644 Hoxd11 Dcx Bbc3 Mettl17 Cc2d2a Phldb2 Arhgap29 Birc2 Slc18b1 Hltf Cpap Wnt5b Celf5 Il36g Nit2 Samd15 Cdkl2 Rgs12 Stap1 Ggact Cdk15 Mvd Igf2bp1
Chac2 Iqcb1 Bbox1 Mrpl48 Upf3b Zfp202 Unc13d Bmi1 ZNF395 LOC124904660 Stard4 Commd3 Fuca2 Slitrk2 Frs3 Mrpl27 Ferry3 Adamts6 Npffr1 Ttbk2 D130043K22Rik Lrrc7 Zmym6 Taf3 Tent2
Bdnf Gimap8 Rbl1 Psmb11 Prxl2c Bbs1 Bdh1 Rfx7 Slc5a9 Rigi Per3 Ift25 Pycr1 Osbpl1a Fmo1 Tprkb Faah Stx11 St8sia3 Pla1a Cdkal1 Tec Mpc2 Ccdc30 Hhex
Pou5f2 Tspan12 Neil2 Dnai1 Epb41l3 Mthfs Enho Asrgl1 Nadk2 Pm20d1 Knstrn Tmem144 Hmgn2 Dsc2 Itga5 Bche Lrtm1 Dsg2 Slc17a4 Mbtd1 Zcwpw1 Rabgap1l Tmem80 Cyp7a1 Zbtb37
Irf5 Tdp2 Aida Exd1 Ccdc77 Alg13 Nim1k Matcap1 Abi2 Cenpf C1ql3 Alox8 Tmcc1 Srgap2 Snrnp25 Ppp2r5a Igip Cpeb2 Chka Bco2 Igfals Six5 Acsl3 Ocrl Cflar
Fnip1 Tcta Mmp12 Cfap210 Relch Usp18 Aldh6a1 Chek2 Bivm Rad9a Pdlim5 Cwf19l1 Spag16 Invs Zfp696 Insm1 Catsper2 Paip1 Stil Amt Echdc3 Agbl3 Rgs17 Pkp3 Kif1b
Tmem179 Sumo1 Tfpi2 Ctps2 Rorb Msmo1 SLC35E2B Htatip2 Bbs12 Smc4 Lrp2bp Myo6 Gabra2 Ptcra Or52d1 Taf15 Polr3g Taf1 Dixdc1 Ccdc34 Sfxn4 Insyn2a Zfp385b Tlr3 Rnf14
Fam161a Kl Fancb Muc6 Cenpc1 Slc6a18 Hgfac Prdm11 Impa1 Tlk1 Ing2 Asb18 Hs3st4 Pkhd1 Ccdc122 Trpm6 Insig1 Nacc2 SLX1A Nsdhl Srpk2 Zfp775 Ccdc181 Dock7 Mgarp
Fmo4 Atl3 Plppr4 Afp Pgap1 Snx6 Grk3 Pde8a Usp4

Set: GSE95685 6 V 3 TCPOBOP MOUSE
Study: GSE95685
